# FOXO1 KO MOUSE GSE40655 CREEDSID GENE 508 DOWN

Organism: Mus musculus (genes given as human orthologs)
Source: ChEA3 benchmark signatures
Content: genes that go down after a single transcription factor is knocked out, knocked down or overexpressed (GEO study)

Genes (165):
PNPLA7, BTLA, NPAS4, ZBTB18, TMPRSS13, NRP1, XDH, BCL2L11, MEX3B, EPHX1, SLC9B2, CD96, ARHGAP5, IRF6, ITGA6, TCP11L2, APOBEC2, CRLF3, F2RL1, INPP5A, RAB3IP, DPH5, UGCG, SYTL2, CNN3,
SPACA1, DUSP6, TTC28, PSTPIP2, MCOLN3, PDE4B, NEURL3, RECK, AFF3, SLC49A4, ITIH5, RRAS2, ST8SIA6, RAPGEF6, DAPL1, CDKN1C, EVL, CYRIA, TRPS1, GPR34, TDRP, PIK3R5, PRG4, CAPN3, ABTB3,
DGKA, ADH1A, CD28, TMEM64, PROS1, IL7R, EMB, ITM2A, ZSWIM6, ZNF250, TRIB2, FAM3C, NIPAL1, NRN1, CNKSR3, INPP5F, SSBP2, GPR15, RFLNB, CC2D2A, BCKDHB, ADRB2, SALL2, DBP, BCL2,
SUSD1, SH3BGRL2, FILIP1L, P4HA1, G0S2, TENT5C, GPR83, SEC24A, IL6ST, INPP4B, AMPD1, FAM124B, DECR1, IGF1R, LRIG1, SELENOP, SLC25A33, SH2D1A, CCDC126, NCMAP, ID3, PGM2L1, ACTG2, CD55, SLAMF6,
CERK, FOXP1, ITGB8, DIPK1A, NSG2, GBE1, TRAT1, TIMM9, POGLUT3, SLC4A7, ADK, ETFBKMT, CACNA2D4, PUS7, USP28, PDE2A, CMAHP, CD9, TSC22D1, AMPD3, F13A1, PGPEP1L, CCR7, SESN1, TNFRSF25,
CLDN25, ABCG2, UBASH3B, IFT80, ITGA4, REXO2, MTSS1, ALDH6A1, ACTN1, PTGER2, LCLAT1, BACH2, ADIPOQ, EGR2, SMOX, SELL, MYO6, TUBB2B, CAMK1D, SLC28A2, NT5E, ADAMTS6, RGS2, CD200, PDE7A,
HOMER1, KLHL6, NOD1, GPR155, CARD6, GSTA4, IGFBP4, CCR6, CCS, ATP1B1, SELP, NDRG2, MGST2, ARRB1, OVGP1
